MGS1480 Murine skel muscle collagen induced arthritis v WT E-MTAB-1765
Mus musculus, Enrichr library SysMyo Muscle Gene Sets

Study: E-MTAB-1765
Set type: genes differentially expressed in disease samples or models against controls
Resource: http://sys-myo.rhcloud.com/

Down-regulated or lower (152):
0610009L18Rik, 1110065P20Rik, 1810055G02Rik, A930005H10Rik, Adamts1, Ahnak, Ahsa2, AI317395, Amdhd2, Angptl4, Aopep, Arhgef6, Atf4, Atg4d, Atxn7l1, Auts2, Bcl2, Bloc1s4, Camk1, Capg, Card19, Cavin1, Cbx4, Ccdc122, Cdpf1,
Cebpg, Cenpa, Cfap68, Chchd10, Cldn5, Coq10a, Cpeb1, Crlf1, Cxcl14, Dcun1d5, Dnajb2, Dnajc21, Dusp8, E2f6, Egln1, Exd1, F3, Faap24, Fam220a, Fbxw5, Fgl2, Fndc5, Gabarapl1, Garem1, Gclm,
Gna13, Gnai2, Gnal, Golph3, Gpat3, H1f2, H4c9, Herpud2, Hs6st1, Hspa1a, Hspa1b, Hspa1l, Hsph1, Ighm, Impact, Inpp1, Bri3, Jade1, Jak2, Kcmf1, Kdsr, Keap1, Kif5b, Klhl30, Lonrf1,
Mafg, Map1a, Gck, Map7d1, Mapkapk2, Mapt, Mast4, Mbd2, Mgat4b, Mllt11, Mllt3, Mss51, Mtch1, Mtx2, Nos1, Nrarp, Nuak1, P4ha1, Pcbp1, Pdgfa, Pdzrn3, Pfkfb3, Phf23, Phlda3, Pign,
Pim1, Pkdcc, Pmepa1, Pnpla8, Popdc3, Ppp1r27, Ppp2cb, Prkar2a, Prkg1, Prrc1, Psmd8, Ptpn21, Rab20, Rabl6, Rap2a, Rras2, Sctr, Sgms2, Sh3bp2, Sh3bp5, Siah2, Slc22a4, Slc25a27, Slc25a28, Slc35f5,
Slc48a1, Sms, Sorbs1, Sord, Srxn1, Stk40, Tcof1, Tcta, Tle5, Tmem140, Tnfrsf12a, Tomm40, Tppp3, Tpx2, Trib2, Twf2, Ugp2, Uqcr10, Vcf1, Vldlr, Wipi1, Yaf2, Ywhag, Zbtb47, Zfand3,
Zfp180, Zfp771
